# glaucoma associated with systemic syndromes DOID-1686 mouse GSE26299 sample 491

Organism: Mus musculus
Source: Enrichr library Disease Perturbations from GEO
Set type: genes differentially expressed in disease samples or models against controls
Resource: http://www.ncbi.nlm.nih.gov/geo/

Up-regulated or higher (259):
Tmem176b, Trf, Clec2d, Lcp1, Sla, Glycam1, Aif1, Csnk2a1, 9230110I02Rik, Slc6a20a, Megf11, Mlf1, D030002E05Rik, Man2a2, Ifit1, Tnfaip6, Fbln1, Rere, Rab38, Cxcl1, Cebpd, A030007N12Rik, Hey2, AW112010, GM2717,
Serpine1, Fbln7, Cmtm6, Ecel1, D1Ertd75e, Dll1, Zfp36l1, C77534, Vim, Ackr3, Irgm1, Tcim, Lyz1, BB211804, Sprr1a, Cebpa, E130107B13Rik, Ly86, Lyz2, Slc5a3, 2310030G06Rik, Akr1c14, Mgst1, Iglc2, Cav1,
Ctss, D630033A02Rik, Map3k8, Heph, C030014A21Rik, 9330112F22Rik, AA407331, Gatm, D730048M19Rik, Zfp36, Zfp280c, Ctsc, Tlr3, Cp, Gje1, Arhgdib, A330076H08Rik, Clu, B930053N05Rik, Tnnt2, 2810040C05Rik, Socs3, Gsta1, Fcgr4, D11Ertd80e,
Dag1, Cep83os, Cd9, F2rl1, Ccl12, Kdm3b, Sp4, Mmp12, D630038D15Rik, B2m, C130057M05Rik, Efhd1, Serping1, Pon1, Crym, Gsta2, Nlrc5, B230369F24Rik, Scara3, D1Ertd564e, Atp10d, D930050J11, Adamts1, Bgn, C80258,
Fkbp9, Mpeg1, C1qc, Tmem176a, Ch25h, Kcnj13, A2m, C030023E24Rik, Tmx4, Lrrc2, LOC552904, Usp18, Rnase4, Tnfsf10, Lgi4, D1Ertd705e, Mamdc2, Irgm2, AA409587, Lcn2, B930096F20RIK, Pros1, Serpinh1, Ifi202b, Chi3l1,
Tmem80, Cd209e, Ccl2, 4833441D16Rik, Mfap4, Matn2, AU020206, Fcgr3, 6330575P09RIK, Cd53, Tgfbi, Bkgd, Rhoj, D17Ertd165e, Mrc1, Hexb, Cyp2c29, Edn2, Ctso, Dsp, C230011H18Rik, 8430408J09Rik, Nudt6, Bmp2, Ltbp2,
Riok1, Slc14a1, Trim34a, Ugt1a10, Matn3, Gas1, Gna14, Optc, Atp8b1, Pcolce, Plscr2, Kdr, C1rb, Ndel1, Ifitm1, Thbs1, C1qb, H19, Hbb-b1, Folr1, Ptprc, Eppk1, Kat2b, Wfdc17, Egr2,
Cnn2, C1qa, Aldh1a1, Slc47a1, Osmr, Flvcr2, Smim30, Gstm2, Defb9, Olfm4, F13a1, Irf1, Tlcd4, Etnppl, AA409016, Gm4432, Cd24a, Atp6v1h, Gfap, AA408396, Steap4, Pde3b, Pym1, Vcam1, Lpar6,
Ccdc122, Slc16a12, Ifitm2, D9Ertd292e, Stx19, Gadd45b, Zfp157, Pbxip1, Angptl7, Slc25a31, Itgb8, Gm12669, Ifitm3, Gpx3, Npvf, Id3, C4b, Sox30, Xlr4b, Cfh, LOC100047957, Sprr2d, C3, Defa15, Sat1,
LOC100041885, Csnk1g1, GM19831, Icam1, A130064L14RIK, Arhgap20, Gbp10, 4930480K15Rik, Magef1, Ptpn20, 9030425P06Rik, Gldc, S100a6, Gnb3, C530045E16Rik, Or52b1, Utp14b, Ccn1, Gbp2, D10Ertd761e, BC035044, Nat8, Cfi, Fcer1g, Atf7ip,
Zfp97, Svopl, H2-Q7, Serpina3n, 1700013D24Rik, Mtmr7, Dock7, D15Wsu126e, Oasl2

Down-regulated or lower (339):
Cacnb4, Chml, Golga7b, Vsnl1, Pofut2, Slitrk5, Elavl4, Rasd2, C130090I23Rik, G730007D18Rik, Ndufs5, Slc2a6, Sult4a1, Slc17a6, Epb41l1, Rap1gap, Opcml, Ccdc142, Nefm, Cryba1, Rab15, Vamp1, Trim60, Cend1, 2900075N08Rik,
Lrfn5, BC030500, Nefl, Gpc5, GM7844, BC048546, Tubb3, Reps2, Cplx1, Ankrd27, Atp5f1e, Irx6, Tppp3, Tmem163, Pot1b, Acot7, Tbx20, Shh, Jup, Sema3a, Ctxn3, Gls2, A330068G13Rik, Elmo1, 2210411A11Rik,
Polr2l, Hecw2, Ifnz, Ptchd4, Fkbp1b, Ube2ql1, Chrna3, Htr1d, Birc2, Ccdc184, Kitl, Far2, LOC102633825, Hpca, Stbd1, Cyp2s1, Lgi1, Scn1a, Nicol1, Arhgdig, Stk32c, Kctd16, AA407175, Nefh, 1700040G22Rik,
Scn4b, LOC624295, Tafa2, A830039H05Rik, Foxp2, Gbp4, Pcdh8, Pagr1a, Jph4, Gm17396, 4933424G05Rik, Cacnb3, Isoc2b, Gabrg3, 5830420C07Rik, Ahnak2, 1110032F04Rik, Polr2i, D19Ertd200e, E330037M01Rik, 8430429K09Rik, Uqcr11, Pantr1, Unc13b, Zim3,
Shank3, Uqcr10, Mup10, Tubb2b, Gng4, Kcnd2, 1700129O19Rik, Stx4a, Isl2, Lxn, Snca, Cdr2l, Cox6b1, Rex1bd, AA408251, Tex18, 4930573O21Rik, Vegfb, Mrpl33, Tfap2d, Pvalb, Fibin, Gm2136, Stmn2, Chrnb3,
B830004H01Rik, LOC100048884, N28178, Rgs10, Snrpd2, Gm19521, Vstm2l, Olfm1, A230103L15Rik, Xist, Resp18, 4922502B01Rik, L1cam, Tmem229a, Acsl5, Uchl1, Nat8l, Scn2a, Bmper, Zfp407, Rab6b, Stau2, Naalad2, E130304I02Rik, Galntl6,
Prl2c2, Cyp4x1, S100a10, Pou4f2, Gap43, Drgx, Shisal2b, Rgs4, Matk, Cpne4, Stab2, 5330409N07Rik, Ebf1, Clvs2, Miat, 4933438K21Rik, Grin3a, Cyb561, 6720475J19Rik, Islr2, Bean1, Lynx1, Spp1, Ar, Romo1,
Rps28, 4932441J04Rik, Map1a, Satb2, Coro2a, 6720407P12Rik, D8Ertd54e, 6720468P15Rik, Ankrd34b, Kcnip4, GM20245, GM20213, Syndig1l, Scrt1, Tafa1, Mrs2, Ifngr2, Thy1, Rbfox3, Vmn2r49, Nell2, 2600014E21Rik, Gpr101, Rab9b, 9130401L11Rik,
9130024F11Rik, Tbrg3, Kank4, Gm21953, Chd3, Lhfpl5, Pomc, Tnk2, Adcyap1, D9Ertd256e, Gpr18, B230214O09Rik, 9430087J23Rik, Crlf2, Nrip3, Plcl1, Tubb4a, Irx2, Ubash3b, Jam2, GM3601, Slc35f1, Xrcc1, Srgap1, Stk32a,
Rph3a, Drc5, Fxyd7, Cpne9, Panx2, Scn2b, 4930404K06Rik, Scn1b, Trarg1, Csrp3, H2bc23, Ebf3, Ak7, Gm7592, C80360, 5930409G06Rik, 2310076G05Rik, Ywhah, Cdk14, C79256, Rprm, 1700091H14Rik, Borcs6, Mid1, Necab2,
Pakap, Hcfc1r1, Fgf1, Rimkla, Gm16405, Zfp599, Brinp1, Tmem151b, Mfsd6, Calb2, Tmsb10, Fabp5, Ablim3, Syn1, Kcnc4, 2010004M13Rik, 3830408D07Rik, Uqcc2, D14Ertd574e, Mapk10, Lancl3, Myo1b, Rnaset2a, Pou4f1, 4930551O13Rik,
Sptssb, Gng3, Adora1, Cd83, Speer4a2, Serpinb1b, A830080L01Rik, Lypd6b, Mal2, Gm10482, Clstn2, Mrps21, Ina, Nrn1, Smim45, Nkrf, Epn1, Rbpms2, Tspan2, Gpnmb, Gabrg1, Cdh7, Lgi2, BC030870, Rbms3,
Caln1, Gm15085, Il12a, Pcsk1n, Pgr, Gpr3, Ppp1r21, C77815, Fpr2, Coch, Shd, Rbpms, Septin5, Ydjc, BB319198, Ly6h, 9530006C21Rik, Actl6b, Fgf12, Sytl2, Emc10, B130021B11Rik, Capns1, C030044O21Rik, Gm7582,
Snord104, Elavl2, Ube4bos1, Klhl1, Tbr1, Ano3, C79246, Pcdh11x, D9Ertd306e, Emb, Kcns2, Sncg, Chrna6, A730089K16Rik

Study: GSE26299
